# Destabilization Btg1 Btg2 Quiescence GSE125865 1

Organism: Mus musculus
Source: Enrichr library RNAseq Automatic GEO Signatures Mouse
Set type: genes differentially expressed between conditions of a GEO RNA-seq study

Up-regulated or higher (249):
Apol9b, Tnfrsf4, Ctsc, Gm15542, Rab11b-ps2, Usp8, Arhgap18, Lpcat4, Tmppe, Gemin4, Mki67, Dag1, Tuba1a, Rnaset2a, Ctsw, Abcb9, Fbxo32, Myo1f, Gm21985, Itih5, Dglucy, Padi2, Vwa5a, Id3, Gm12250,
Smurf1, Sri, Gm33707, Tiam1, Dapl1, H2ac12, Ecm1, Ptprs, Tnk2, Stmn1, Cyfip1, Phkg2, Hvcn1, Mxd4, Slc35a4, Ifngr1, Ddit4, Lrrc59, Il2ra, Lpp, Dnajb6-ps, Cd226, Tubb2a, Pag1, Erg28,
Slc14a1, Nod1, S100a10, Ift140, Prg4, Slamf6, Sytl2, Il16, Hsd11b1, Snap23, Samsn1, Tns4, Pkp4, Art2b, Il2rb, Eya3, Egr1, Ephx1, Gm7887, Tubb2b, Stt3b, Idi1-ps1, Slc41a3, Chdh, Rab8b,
Tmem64, Trim5, Sh3pxd2a, Gm12960, Peli1, Syvn1, Il7r, Trio, Cep192, Flii, Ctsa, Dusp6, Creb3l2, Unc5cl, Gm15387, Fcgrt, Neurl3, Gpx1, Slc35a5, Tnpo1, Smc6, Ube2l3, Nck1, Ass1, S100a11,
Adnp, H3c2, Pde2a, BC017643, Gpr18, Hmgb2, Trp53inp1, Mad2l1bp, St8sia6, Nt5e, Asl, Rin3, Traf1, Smpd1, Adam19, Tnfsf8, Rap2b, GM10800, Abtb3, Exoc7, Top2a, Egr2, Gprc5b, Nipal3, Gvin2,
Izumo1r, Evi2b, Slc30a1, Ptms, Tespa1, Itgb3, Kcna2, Gm12435, Lims1, Myo6, Zfp979, Tram2, Iqsec1, Tbxa2r, Cd44, Zyx, Dlgap5, Tacc2, Kdm5b, Arsb, Ms4a4b, Tnfrsf26, Abcb1a, Peak1, Egr3,
Klhl6, Smarcc1, Dck, G0s2, Tubb4b, Hipk2, Nfya, Slc17a9, Ifi209, Il10ra, Man2a1, Gpsm2, Cep164, Gsn, Tnfaip8l2, Cd27, Rhog, S1pr4, Ggta1, AI467606, Rcbtb2, Casp6, Ly6c1, Dusp7, Nup62,
Gvin-ps5, Foxp3, Cblb, Sc5d, Lpcat3, Hspa1a, Sdc3, Prr13, B3galt4, Snx4, Mfge8, Etaa1, Capg, Bbc3, Sptan1, Cd7, Ms4a4c, Sypl1, Gm7367, Inpp4b, Cd96, Syt11, Sptbn1, Lig1, Jarid2,
Tcn2, Pde3b, Tlr1, Sting1, Gimap7, Cyp2s1, Mfap3, Rnf144a, Tns1, Sec14l1, Osgin1, Gm8601, Nedd9, Klhl24, Rsu1, HIST1H2AP, Xntrpc, Sema4d, Snx20, Il17ra, Hivep3, Klrd1, Ifit1bl1, Tob1, Cldn10,
Mrtfa, Tmem254, Niban1, Tspan9, Xpc, Serinc5, Tpra1, Tmc8, Bcl2, Nrp1, Ikzf2, Cd101, Ankrd52, Pnrc2, Rnf125, Bax, Btla, Hspa1b, Inpp1, Igf2r, Smc2, Spart, Ptgir, H2-Ob

Down-regulated or lower (250):
Rpl9, Smim7, Tcf20, Uba52rt, mt-Nd1, Rpl8, Plau, 2410002F23Rik, Creb5, Rps10, Zfp729b, Rpl11, Htt, Ptp4a1, Snx10, Whr1, Wsb2, Rps7-ps3, Rpl28, Hexim1, mt-Nd5, Retsat, Slc25a25, Gm13339, Rpl17,
Slc38a6, Ttyh1, Rps3, Zrsr2-ps1, Fus, Rps7, GM42641, Rpl35rt, Rpl5, Casz1, Rpl10a, Sfmbt1, Rack1, mt-Nd3, Map3k14, Trib1, Iqcb1, mt-Nd6, Wdr1, Slc2a4rg-ps, Nop56, Samd9l, Rpl18, Rpl36-ps12, mt-Nd2,
Gm12693, Rnf43, Vps37b, Gm4202, Rpl13a, Gm10705, Rps19, Rpl37rt, Pou6f1, Rpl36, Rpl19, Paip1, Tmem254, Rps2-ps10, Zfp1009, Fau, Fndc5, Rplp0, Trim56, mt-Cytb, Rpl38, Rps21, Nop53, Rpl3, Stox2,
Srsf5, Gm3788, Bdh2, Dnajb9, Gm10241, Eif4a1, Miga1, Rps5, Rorb, Rpl10, Rps8-ps4, Rpl15, Rps8, Brd10, Rnf225, Med23, Ptcd3, Rps4x, Ppp2r3a, Rnf8, Rps16, Gm6170, Rpl36al, Cnbd2, Snhg16,
Gm8624, RP24-560O24.2, Npffr1, Rpl4, Lsm6, Rrm2b, GM43796, Selenof, Prex2, Zc3hav1, Nme2, Rps6, Zfas1, Rps18, Rps23-ps2, Hnrnph1, Rpl37a, Eif1, Rpl7, Fosb, Gm10163, Rps15, Rps26, Cox7a2l, Gm15515,
Hint1, Pnisr, Ddx3y, Gm6542, Abhd8, Gm5898, Chpt1, Gm6863, Rpl31, Rpl30, Rps9, Rps23-ps1, Marchf7, Abt1, Ctrc, Eef1g, Fndc9, Hypk, Tomm20, Gm4617, AW822252, Noct, Btg2, Gm4034, Il18r1,
mt-Nd4, Rpl7a, Npm1, Ubb-ps, Slc49a4, Dusp5, Rps11, Atp5f1e, Ier2, Atg12, Gm10275, mt-Atp8, Fmo1, Lrrc17, Rpl13, Gm7536, Pitpnb, Rpl12, Ak6, Btg1, Csnk2a1-ps3, Pfdn5, Ccdc107, Gm14633, Rpl15-ps5,
Rplp1, Ranbp2, Chd9, Rpl23, Atm, Bcl7a, Lin7c, Rpl32, Comt, Rpl28-ps1, Rab24, Ccdc50, Slco1a6, Jun, Rpl14, Gm11225, Eef1d, Fam117a, Taf1d, GM10040, Ncapd2, Nmnat3, Gm4332, Nob1, Eif3m,
Stard5, Wdr89, Gm9762, Gm7331, Srsf6, Gm20900, Napsa, Cox17, Rpl39, Junb, Csrnp1, Pals2, mt-Co3, Tmem234, Gm13835, Mef2b, Ppp1r15a, H1f0, Galntl6, Rad9a, Siah2, Vps13a, Clk4, H2ac23, Gm43498,
H2ac19, Zbtb10, Rbmx, Marf1, Anapc16, Bmf, mt-Co2, Rpl34-ps1, Rpl41, Tnfaip3, Eif4a2, Rassf1, Amigo2, Hnrnpa1, Nfxl1, Rps24, Trim14, Sirt7, Klf6, Zfp101, Rpl35a, Tbrg4, Simc1, Gm15427, Rps25

Study: GSE125865
